Organism: Mus musculus
Source: Enrichr library SysMyo Muscle Gene Sets
Set type: genes differentially expressed in disease samples or models against controls
Resource: http://sys-myo.rhcloud.com/

Down-regulated or lower (9):
Pdk4 Dnai1 Ankrd2 Pvalb Asb12 Hspb6 Lrrc2 Eef1a2 Mybpc2

Set: MGS1430 Murine newborn hindleg muscle gestational taurine v cont GSE12730
Study: GSE12730
